LY-2584702 (tosylate salt)_LS 180
Homo sapiens, Harmonizome dataset Tahoe Therapeutics Tahoe 100M Perturbation Atlas

LY-2584702 (tosylate salt) perturbation in LS 180 cell line (Tahoe Therapeutics)

Set type: drug perturbation
Association: gene-drug perturbation associations by differential expression of gene following drug perturbation
Measurement: gene expression by RNA-seq

Increased expression (100):
HSP90AA1 TPT1 SLC12A2 HSP90B1 PABPC1 LDHA TXNIP LOC102724023 GOLGA4 LMO7 FTL EREG ATP1B1 TIPARP IFIT2 KRT18 HSP90AB1 EPCAM UBC B2M MDM2 KLF5 EXT1 P4HA1 FAT1
DSPP KIF5B GAPDH RPS12 ZC3HAV1 WAC DSG2 HSPA5 DSCAM CANX JMJD1C KTN1 HNRNPA1 PTBP3 GFPT1 LGR4 GDF15 RACK1 TPI1 AREG NEBL PRRC2C ENO1 FTH1 HSPD1
SRRM2 HSPA9 EIF4G2 AFF1 UBE2H MUC13 MED13 EEF1A1 ERC2 H1-0 PDZD8 FHIP1A EIF1 AKAP9 PDIA3 RPLP0 IFIT3 SNX9 YME1L1 LGALS3 FAM13A MUC17 EPS8 DSTN RPS8
ANKRD17 TTC3 NFAT5 KMT2E TMF1 CALR GOLGB1 SEC31A MED13L HDLBP CALM1 COG5 FNDC3B EEF2 ASTN2 NEDD4L PIGR ATP2B1 CDPF1 RPS5 HSPA8 MYO5B ALCAM MXI1 RBPJ

Decreased expression (100):
NPSR1, TMSB10, CEMIP, MUC6, VCL, NALF1, TNS4, ONECUT3, GREB1L, RPL35A, GPRC5A, GRIN2B, CD55, FLNB, MT2A, SERPINB1, ACTN4, LAMA4, S100P, RPS29, MAML2, CADPS, SLC35F3, PRELID2, SCD,
POTEF, ANTXR2, RPS21, PTMA, RPL36, DENND1A, PDE4D, RPLP1, IMMP2L, EHBP1, DCBLD2, EGR1, RPS19, AHNAK, RNF43, ITGB4, CYP3A5, THSD4, PTPRB, LRCH1, DIAPH3, RIN2, PKP2, FHIT, RPS11,
RPLP2, SEMA4B, MAML3, SHB, HNRNPH1, ATF4, PITPNC1, RPL38, ABR, RAB10, CENPF, LSAMP, PNISR, NRXN3, MT1E, HMGB1, EZR, VIM, EPHA2, ITGA6, ZNF518A, MUC5B, NSD2, TC2N, EGFR,
MGAT5, UQCRB, GPR39, RPL37A, DIAPH2, RPL13A, ID1, TAS2R14, JUP, GMDS, FERMT1, APBB2, SLC7A11, KIRREL1, LUZP1, HMGA2, LRBA, ST3GAL1, DLGAP1, EXOC4, NR4A2, SMYD3, SLC20A1, TOP2A, ATP11A
